CRCGN008_HEPG2_24H:B11
Homo sapiens, Harmonizome dataset Carcinogenome Chemical Perturbation Carcinogenicity Signatures

2,4,5-trichlorophenoxyacetic acid 2.5 um perturbation at 24 h in HEPG2 (Carcinogenome)

Set type: small molecule perturbation
Association: gene-small molecule perturbation associations by differential expression of gene following small molecule perturbation
Measurement: gene expression by L1000 assay

Increased expression (43):
- UBQLN2 (ubiquilin 2)
- CYCS (cytochrome c, somatic)
- ABCC5 (ATP binding cassette subfamily C member 5)
- HLA-DMA (major histocompatibility complex, class II, DM alpha)
- C2CD2 (C2 calcium dependent domain containing 2)
- INPP4B (inositol polyphosphate-4-phosphatase type II B)
- WDTC1 (WD and tetratricopeptide repeats 1)
- PRR15L (proline rich 15 like)
- EGF (epidermal growth factor)
- CASP2 (caspase 2)
- IKZF1 (IKAROS family zinc finger 1)
- CHAC1 (ChaC glutathione specific gamma-glutamylcyclotransferase 1)
- XPNPEP1 (X-prolyl aminopeptidase 1)
- MAP7 (microtubule associated protein 7)
- LCN2 (lipocalin 2)
- ABHD6 (abhydrolase domain containing 6, acylglycerol lipase)
- VGLL4 (vestigial like family member 4)
- SFTPB (surfactant protein B)
- LPAR2 (lysophosphatidic acid receptor 2)
- IKBKE (inhibitor of nuclear factor kappa B kinase subunit epsilon)
- CHN1 (chimerin 1)
- CDCA4 (cell division cycle associated 4)
- TBP (TATA-box binding protein)
- JADE2 (jade family PHD finger 2)
- PMM2 (phosphomannomutase 2)
- SSBP2 (single stranded DNA binding protein 2)
- TLR4 (toll like receptor 4)
- CD3E (CD3 epsilon subunit of T-cell receptor complex)
- KCTD20 (potassium channel tetramerization domain containing 20)
- CEP85 (centrosomal protein 85)
- MAPKAPK2 (MAPK activated protein kinase 2)
- FOXRED2 (FAD dependent oxidoreductase domain containing 2)
- PLS3 (plastin 3)
- CDK19 (cyclin dependent kinase 19)
- POLG2 (DNA polymerase gamma 2, accessory subunit)
- COXFA4 (cytochrome c oxidase associated subunit FA4)
- MAPKAPK5 (MAPK activated protein kinase 5)
- RAB5B (RAB5B, member RAS oncogene family)
- MINDY1 (MINDY lysine 48 deubiquitinase 1)
- CCN4 (cellular communication network factor 4)
- TSPYL4 (TSPY like 4)
- COX5B (cytochrome c oxidase subunit 5B)
- ALG3 (ALG3 alpha-1,3- mannosyltransferase)

Decreased expression (42):
LDHD, ST6GALNAC2, ALDH1A1, NRIP1, DCK, ZNF586, DHRS7, FGFR4, CASP7, HERPUD1, CDC20, PEG10, ID2, MAPK13, CCNB1, CRK, SNX11, OXA1L, MARF1, SYNM, FSHB, EGFL8, A4GALT, CDKN2C, COPZ2,
HSPA8, PRRG4, CHFR, MRM3, DENND4C, NAT10, ADGRL3, EDNRB, HLX, RLF, CDO1, ZNF197, CSHL1, ADIRF, ZNF516, ITIH5, MSX1
